# Mouse retina 3 months vs 20 months GSE17423 aging:335

Organism: Mus musculus
Source: Enrichr library Aging Perturbations from GEO
Set type: genes differentially expressed between older and younger samples
Resource: http://www.ncbi.nlm.nih.gov/geo/

Up-regulated or higher (353):
Gpi1, Aqp1, Hap1, Lrch4, Calm2, 9230110K08Rik, H2-Q5, Csf2ra, Edn2, Sap30l, Tdrd7, Amy1, Cd81, Smim48, Eci2, Rad21, Atf5, Grhpr, D10Bwg1070e, Lgals3bp, Ubb, Vopp1, Cyc1, Hbb-bt, Ddr1,
Ptprz1, Rap1gds1, Fndc1, Glcci1, Chmp4b, Eeig1, Ctss, Ylpm1, Pcdhga7, Atp5f1c, Cnbp, H3f3a, Uba52, Psmb10, Cpne6, Rps14, Polg2, Glb1l3, Zfyve28, H2ac25, Ccn4, Gpsm2, Cst3, Cngb1, Atp6v1g1,
Trf, Bok, Klhdc3, Dbp, Gnb5, Ifit3, H2bc14, Atp5pf, Impdh1, Raly, Rpl32, Ftl1, Phyh, Krt18, Hkdc1, Lipo1, H2ax, Fscn2, Zfas1, Ncoa1, Eml3, Efemp1, Vax2, Kdm4c, Prorp,
Caly, Cygb, Hmga1, Ndufb9, Sumo2, Pgm2, Adh5, Ppp2r2b, Pde6g, Zfp687, Ndufb8, Glul, Ahr, Ubc, Otx2, Pacsin3, Bnip3, Lrrc58, Pip4k2c, Mgarp, Hsp90aa1, Camkk1, Acaa2, H2-D1, Rbm3,
H1f2, H2ac1, Slc46a3, Crip2, Gsn, Trnp1, Surf1, Capzb, Bex3, Nsmce4a, H3f3b, Pbxip1, H3c4, Psmb1, Ppp1cc, Pdrg1, H2bc27, Col4a3, Rlbp1, Grsf1, Emc4, Nap1l1, Timp3, Pdyn, H2-Q4,
Mef2d, Meis2, Prdm8, Saraf, Srsf5, Crym, Tmem59l, Iqsec3, Prph2, Nudt19, Eif4h, Haus8, Ly6c2, Zyx, Lhfpl3, Get4, Ifrd1, Akt2, Top2b, Eif3f, Oaz1, Galt, Vdac1, Gprasp2, Polr2m,
Ldhb, Odc1, Srebf1, Stxbp1, Osbpl1a, Hnrnpm, Calcrl, Tuba1a, Hmgb2, Rtf2, Herc3, Cav1, Tcf25, Ccndbp1, Fth1, Nipsnap1, Gm13777, H2-Q2, Pfn2, Snhg20, Lsr, Pabpn1, Ddrgk1, Cebpd, Nrsn1,
Rims2, F830010H11Rik, Zfp414, Bbs4, Uqcrc2, Tpi1, Cpt1a, mt-Nd4l, Acadm, Pisd, Wdr17, Shisal2b, Gtf2ird1, Prxl2b, Fbll1, H2bc26, Gtf2f1, Kazald1, Ttll11, Rasgef1a, Nae1, Gng11, Scg5, Abca1, Degs1,
Pdzph1, Ddt, Prnp, Mlc1, Amfr, Snx25, Tmed9, C4b, Csrp3, Morf4l1, H2-T10, Amy2a5, mt-Co2, Atp1a1, Tle4, Pttg1, H2bc1, Prmt7, Ptprn, Srp54a, Hba-a2, Sdhaf1, Hdc, H2-Q7, Crlf2,
Guca1a, B230217O12Rik, Ccdc126, Khdrbs3, Camk2n2, Adss1, Grn, Rps29, Tm7sf3, Pdxk, Eml2, Dnajc3, 5730409E04Rik, Ndufb10, Cotl1, Pcp4l1, Pcmtd1, Kmt2a, Gm3643, Slc32a1, Serinc1, Tmem145, Rdh5, Vsx2, Selenom,
Mthfs, Mir124-2hg, Ppp1cb, Arl8a, Pcp2, Hif1a, Hrh3, Cox4i1, Fhl1, Rab3a, Slc9b1, Hdac5, Pnn, Eif3l, Pigt, Clic6, Jund, Rps11, Crybg3, Rho, Phpt1, RAB1, Nupr1, Faim, Rgr,
Slc7a8, Mt2, Clu, Akap12, Pcnp, Naca, Ifi27, H2-T23, H3c14, Zfp987, Tspyl1, Dhx30, Rabac1, Atp5mg, Guk1, Cdkn2c, Pgrmc1, H2-K1, Fbxo9, Dab2ip, Ttc3, Akr1a1, Enho, 4632427E13Rik, D830024N08Rik,
Cirbp, H2ac20, Dexi, Lyz2, Nenf, Nr2e3, Prok1, Atp6v0e2, Ptgds, Rpl13a, Susd3, Lrp11, Hcls1, Hexb, Gm6607, Lrig1, Slc12a5, Camk2g, Nsg2, Ephx2, Dazap2, Dct, Ndufa13, Impact, Sf3b2,
Pias1, Glmn, Ca2, Sun1, Tmem230, Rpl8, Gckr, Amacr, Oat, Brd2, Slc6a9, Serpini1, Cpe, Slc16a6, Slc2a1, Rps27, Rpl12, Apoe, Ehmt2, Cox5a, Zwint, Tspan3, Erp29, Hba-a1, H2az2,
Celf3, Ndufa2, Itm2b

Down-regulated or lower (247):
1810009A15Rik 3000002C10Rik 5430405H02Rik Acadvl Ahsa1 Aipl1 Aldh1a1 Aldoa Amd1 Amer2 Ap3b2 Aplp2 Arl3 Arl6ip5 Arr3 Atp1b2 Atp6v0b Atxn2l Bbs9 BC003965 BC005624 BC017158 Cacna2d4 Cartpt Ccdc12
Ccn2 Ccni Ccnl2 Cct5 Cdhr1 Cdk2ap2 Cdr2 Chchd10 Chchd2 Chga Clstn3 Clta Coa3 Cox17 Cox6c Creld2 Crocc Crx Cryaa Cryab Cryba1 Cryba2 Cryba4 Crybb2 Crybb3
Csnk2b Ctbp1 Ctbp2 Dapl1 Dctn1 Ddit4 Ddx17 Dnajb1 Drd4 Dusp26 Dusp7 Dynll1 Egr1 Ei24 Elof1 Erdr1x Esrrb F2r Fam174c Fasn Fhip1a Fos Frmpd1 Gas6 Glb1l2
Gnat1 Gnb1 Gngt1 Gpsm1 Gpx4 Grina Gstp1 Guca1b Gzmm H2bc4 Higd2a Hk2 Hmgcs1 Hmgn1 Hmgn2 Hnrnpf Hps4 Hsp90ab1 Hsp90b1 Hspa8 Htra1 Hypk Icmt Idh3a Ift122
Igfbp7 Igflr1 Ip6k2 Kat8 Katnip Kcnb1 Kcne2 Kcnj14 Kcnv2 Kctd15 Kif1a Kif5a Klc4 Klhl17 Kpna2 Nrl Ldha Lmtk3 Lonp1 Lpgat1 Lrit1 Luc7l3 Lyar Lypla2 Malat1
Mat2a Mcts1 Mdh2 Mip Mpp4 Mrfap1 Mrpl20 Myl6 Mylk Ndufb11 Nectin1 Nefl Nlk Nomo1 Nr4a1 Nxnl1 Nxnl2 Ola1 Opn1mw Osgep Paip2 Pank4 Paqr4 Parp6 Pcbp4
Pdc Pde6b Pde6h Penk Pgam1 Pgk1 Phc2 Phyhd1 Pitpnm1 Pkig Plch2 Plekhb1 Plk5 Ppa2 Ppef2 Ppm1n Prkcsh Prmt1 Prom1 Prxl2a Ptov1 Purb R3hdm2 Rab5if Rab6b
Rasl2-9 Rbp3 Rcvrn Reep6 Rgs9bp Rimkla Rnf10 Rnf123 Sag Rpgrip1 Rpl13 Rpl26 Rpl3 Rpl30 Rpl37a Rpl5 Rpl9 Rplp1 Rplp2 Rpn1 Rps23 Rps3 Rps7 Rs1 Rsrp1
Rtbdn Rtn1 Septin8 Serf2 Slc24a1 Slc25a33 Slc25a4 Slc25a5 Slc6a6 Slco4a1 Smpd1 Snrk Snx1 Spc25 Stk35 Sumo1 Syp Taldo1 Thyn1 Tlcd3b Tmem132a Tmem223 Tmem229b Tmem237 Tmem38a
Tmem9 Tmsb4x Tnfaip3 Tob2 Tpp1 Trafd1 Trp53inp2 Tspan5 Tubb5 Uckl1 Unc119 Unc13b Uqcc3 Vapb Vrk3 Vtn Wbp1 Wtip Ybx1 Zdhhc16 Zdhhc5 Zfpm1

Study: GSE17423
